CPC015 NPC 24H-vorinostat-10.0
Homo sapiens, Enrichr library LINCS L1000 Chem Pert

Set type: genes differentially expressed after treatment with a drug or compound
Resource: https://clue.io/

Up-regulated or higher (164):
CMPK1, CPED1, AZGP1, CDYL, RAB3GAP2, BHMT2, GOLGA1, CRIM1, NUP160, JAK3, SPINK2, CDC40, GSTA4, HPRT1, CDK5R1, ZNF813, PLEKHM1, ASAP3, ARL4C, PLXNA1, SLC14A2, CLDN15, CDKN2A, AP1M2, CLASP2,
RIPOR1, ECEL1, DNAJC7, STK10, PRX, DPM2, FBL, APBA1, CCDC144A, ZNF862, CD44, FRMD4B, ZNF816, RREB1, FUS, H2AC11, ELP4, RPL18, FBXO24, EDA2R, RETREG2, DLGAP4, COG4, ADM, ADAP1,
DR1, CD58, SCP2, MELK, PSME2, TAF7L, VCAM1, ADAM17, IGHM, KDM5A, EPHA3, HRH4, C2CD3, DLEC1, TOR1A, CA5BP1, MBOAT7, C6orf62, REEP4, RPA1, DRD1, C1QB, ACTL7A, MIF, GRWD1,
HDGFL3, NPY, C9ORF38, ACAA2, GRIN1, ZNF821, GHR, SERPINA6, CIB2, NOL3, CYP51A1, SERPINB13, MINDY1, RFPL2, CALM1, FCER1G, BNC2, CREG1, FRS2, ATP2B2, TMEM259, ARFGAP1, DCUN1D4, RFX1, CARMIL1,
CACNA1D, NUDT21, ABHD2, NPEPL1, HADHA, KIAA1549L, ERC2-IT1, SLC3A2, CD86, ACAT2, MYDGF, BMP10, HSPH1, CTSS, PROS1, EDA, CXCL10, EPOR, NPPB, MTF2, TFCP2, CHCHD7, NR0B1, DKC1, C10orf95,
C1QA, LAP3, DDX27, MAP3K4, COPZ1, GTSE1, CHMP6, DICER1, PIK3R3, FOXO4, B4GALT6, GK, ARHGAP29, SRC, NR0B2, DCTD, CEP85, CLP1, NFKB2, DMWD, SLC5A6, ADIPOR1, CDK13, C1orf35, CLEC16A,
NFATC3, GH2, CPNE3, CCL19, ARIH1, CREBL2, ATP6V0E1, CPN2, ZNF91, CCT6A, ZNF586, RGS5, CDK10, ASB4

Down-regulated or lower (184):
GM2A, ERLIN1, GYG2, GPR137, BET1, CCNH, PIK3C2B, ASB9, POP4, H2BC12, APRT, HNRNPA3, KRAS, PPP1CA, CEND1, ILK, CYP1A1, ALPL, CDKN2D, ATRX, NAV2, P2RY13, KNG1, C1orf56, ID4,
TANC2, GPRASP3, FERMT2, KCNA6, MEST, HTR3A, ACTR5, CRK, TSSK2, CYTH2, PTPN22, GK2, LILRB3, EIF1AX, CCNT2, COL11A1, PMP22, CLOCK, GABRR2, CDC25B, HTR2C, CCDC81, MFNG, CDC42BPA, CALY,
IGF1R, CHMP2B, HAX1, MVB12B, CRYZ, PUF60, ADSL, RPL39L, COL16A1, DOCK9, MSH6, BAZ2A, SYT11, PIGB, BLCAP, OXA1L, ZNF407, BPHL, ARHGAP32, AJAP1, PPIA, NOP56, EIF5A, LAMP2, ID3,
PPP2R5D, GFPT1, FGFR2, IER3IP1, MAP2K2, ETAA1, BRF2, ETHE1, TIMP3, EPHB2, CRISP3, COIL, ADGRB1, TALDO1, DNAJC6, API5, APOBEC3G, NPBWR2, OR7C1, COCH, AKT1, AMOT, PPP1R13B, BAHD1, ABCE1,
SGF29, GPRASP1, NRP2, CREB1, ST8SIA3, MOG, PSRC1, NKAPD1, NPR2, EFCAB11, IL16, KDM4A, BCLAF1, ALDH1A3, GAPDH, IDH3G, SHB, CUL9, ANAPC5, CCL17, ACSL5, TCF12, STC1, ITGB5, RITA1,
CR2, MPP3, AASDHPPT, HBB, DYNC2LI1, CDHR1, CLEC7A, FBLN1, NR2E3, JUN, DBP, BHLHE40, CAD, AKR1C1, ULK2, ABHD6, CDC14A, AGER, PTGDR, FRMPD4, SRC, CHL1, HADH, CACYBP, CLCA1,
PPFIBP2, TPD52L2, EPS8, NOS2, ALX3, CHRNA4, ARHGAP33, DUSP4, ATP8B2, CILP, AICDA, CD44, BICD2, EIF3G, COA1, ABL2, EPAS1, YRDC, PPWD1, IL22RA1, IL1A, STAMBP, CLINT1, ECPAS, DGCR6L,
PRKCI, TMPRSS3, ITGB6, ISG20L2, COPE, RUVBL1, IFNA14, COL10A1, HLA-DQB1
